Organism: Homo sapiens
Source: Enrichr library LINCS L1000 Chem Pert
Set type: genes differentially expressed after treatment with a drug or compound
Resource: https://clue.io/

Up-regulated or higher (43):
CALCRL CBLL1 MVB12B C2CD5 ZKSCAN5 ITM2B SYNRG DYNC2LI1 HUNK TOX4 ATP1B1 GRID2 ADCY2 CYP2W1 CALY CTSS MLEC CDH3 CYP2E1 ZNF10 PSG3 GRK6 IL16 ANK1 PGAM1
IGF1R HIC2 SLC27A3 AHR GMFB RPS6KB1 ENTREP3 CHAC1 CTSZ SOX11 ASRGL1 ECPAS TCP11L1 GRIK1 ITGA4 DEFB1 PPP1CA ADH5

Down-regulated or lower (20):
HCG4B, BCR, HOXA10, TNIP1, EIF5A, DNAJC4, ACSBG1, CCDC33, CLEC7A, PPP1R17, CCDC40, CASP6, CLDN7, MELK, PRDX6, ARFIP1, COBLL1, CACNB1, CPS1-IT1, KIF14

Gene list: CPC001 PC3 6H-jak3 inhibitor ii-10.0
